triamcinolone-2078
Homo sapiens, Harmonizome dataset CMAP Signatures of Differentially Expressed Genes for Small Molecules

Set type: small molecule perturbation
Association: gene-small molecule associations by differential expression of gene following small molecule perturbation
Measurement: gene expression by microarray

Increased expression (99):
- AKAP12 (A-kinase anchoring protein 12)
- ANGPTL4 (angiopoietin like 4)
- ANXA2P3 (annexin A2 pseudogene 3)
- APBB3 (amyloid beta precursor protein binding family B member 3)
- ATP2B2 (ATPase plasma membrane Ca2+ transporting 2)
- BCKDHB (branched chain keto acid dehydrogenase E1 subunit beta)
- BTN3A1 (butyrophilin subfamily 3 member A1)
- CACNG4 (calcium voltage-gated channel auxiliary subunit gamma 4)
- CASP2 (caspase 2)
- CCL20 (C-C motif chemokine ligand 20)
- CD80 (CD80 molecule)
- CEP162 (centrosomal protein 162)
- CFAP410 (cilia and flagella associated protein 410)
- CORO2A (coronin 2A)
- CXCL5 (C-X-C motif chemokine ligand 5)
- CYB561 (cytochrome b561)
- DBNDD1 (dysbindin domain containing 1)
- DIMT1 (DIM1 rRNA methyltransferase and ribosome maturation factor)
- DMBT1 (deleted in malignant brain tumors 1)
- DOHH (deoxyhypusine hydroxylase)
- DUSP1 (dual specificity phosphatase 1)
- EFNB2 (ephrin B2)
- ETV5 (ETS variant transcription factor 5)
- FAM186A (family with sequence similarity 186 member A)
- FGFR4 (fibroblast growth factor receptor 4)
- GPR107 (G protein-coupled receptor 107)
- GSK3A (glycogen synthase kinase 3 alpha)
- HIC2 (HIC ZBTB transcriptional repressor 2)
- HTR4 (5-hydroxytryptamine receptor 4)
- IFNA14 (interferon alpha 14)
- IL15 (interleukin 15)
- IRS2 (insulin receptor substrate 2)
- JADE2 (jade family PHD finger 2)
- KHSRP (KH-type splicing regulatory protein)
- KLHL36 (kelch like family member 36)
- LDAF1 (lipid droplet assembly factor 1)
- LEPROT (leptin receptor overlapping transcript)
- LHX6 (LIM homeobox 6)
- LMTK1 (lemur tail kinase 1)
- MBTD1 (mbt domain containing 1)
- MRPL41 (mitochondrial ribosomal protein L41)
- MT1E (metallothionein 1E)
- MT1H (metallothionein 1H)
- MT1HL1 (metallothionein 1H like 1)
- MT1X (metallothionein 1X)
- MT2A (metallothionein 2A)
- NAB2 (NGFI-A binding protein 2)
- NAV2 (neuron navigator 2)
- NID2 (nidogen 2)
- NKX3-2 (NK3 homeobox 2)
- NMT2 (N-myristoyltransferase 2)
- NNMT (nicotinamide N-methyltransferase)
- NPIPB15 (nuclear pore complex interacting protein family member B15)
- PBX2 (PBX homeobox 2)
- PCYT2 (phosphate cytidylyltransferase 2, ethanolamine)
- PDE4B (phosphodiesterase 4B)
- PDE4DIP (phosphodiesterase 4D interacting protein)
- PER1 (period circadian regulator 1)
- PGPEP1 (pyroglutamyl-peptidase I)
- PLEKHF1 (pleckstrin homology and FYVE domain containing 1)
- PLIN2 (perilipin 2)
- PLK3 (polo like kinase 3)
- PLXND1 (plexin D1)
- PODXL2 (podocalyxin like 2)
- POU6F2 (POU class 6 homeobox 2)
- PPBP (pro-platelet basic protein)
- PRB1 (proline rich protein BstNI subfamily 1)
- PTGES (prostaglandin E synthase)
- RETREG1 (reticulophagy regulator 1)
- RPS11 (ribosomal protein S11)
- RTL10 (retrotransposon Gag like 10)
- SCNN1A (sodium channel epithelial 1 subunit alpha)
- SH3TC1 (SH3 domain and tetratricopeptide repeats 1)
- SHISAL1 (shisa like 1)
- SKI (SKI proto-oncogene)
- SLC9A5 (solute carrier family 9 member A5)
- SNAI2 (snail family transcriptional repressor 2)
- ST6GAL1 (ST6 beta-galactoside alpha-2,6-sialyltransferase 1)
- SUGP1 (SURP and G-patch domain containing 1)
- SUN2 (Sad1 and UNC84 domain containing 2)
- TANC2 (tetratricopeptide repeat, ankyrin repeat and coiled-coil containing 2)
- TAOK1 (TAO kinase 1)
- THBS3 (thrombospondin 3)
- TICAM1 (TIR domain containing adaptor molecule 1)
- TIMM17A (translocase of inner mitochondrial membrane 17A)
- TK2 (thymidine kinase 2)
- TLN2 (talin 2)
- TNFAIP3 (TNF alpha induced protein 3)
- TNIK (TRAF2 and NCK interacting kinase)
- TRIM29 (tripartite motif containing 29)
- TRPV1 (transient receptor potential cation channel subfamily V member 1)
- TSPAN9 (tetraspanin 9)
- U2AF2 (U2 small nuclear RNA auxiliary factor 2)
- UCP2 (uncoupling protein 2)
- VPS37A (VPS37A subunit of ESCRT-I)
- WDFY3 (WD repeat and FYVE domain containing 3)
- ZNF34 (zinc finger protein 34)
- ZNF710 (zinc finger protein 710)
- ZNF76 (zinc finger protein 76)

Decreased expression (99):
- CLCN5 (Cl-/H+ antiporter 5)
- TBC1D17 (TBC1 domain family member 17)
- NPY1R (neuropeptide Y receptor Y1)
- B3GNT3 (UDP-GlcNAc:betaGal beta-1,3-N-acetylglucosaminyltransferase 3)
- CNNM4 (cyclin and CBS domain divalent metal cation transport mediator 4)
- MAP4K2 (mitogen-activated protein kinase kinase kinase kinase 2)
- BAK1 (BCL2 antagonist/killer 1)
- LHFPL6 (LHFPL tetraspan subfamily member 6)
- GRPR (gastrin releasing peptide receptor)
- ZNF623 (zinc finger protein 623)
- TRMU (tRNA mitochondrial 2-thiouridylase)
- TRAPPC11 (trafficking protein particle complex subunit 11)
- FCGRT (Fc gamma receptor and transporter)
- NGF (nerve growth factor)
- PARPBP (PARP1 binding protein)
- CHRNA5 (cholinergic receptor nicotinic alpha 5 subunit)
- FAM114A2 (family with sequence similarity 114 member A2)
- KRT8P12 (keratin 8 pseudogene 12)
- PLCG2 (phospholipase C gamma 2)
- HSPA4L (heat shock protein family A (Hsp70) member 4 like)
- AKTIP (AKT interacting protein)
- SPSB1 (splA/ryanodine receptor domain and SOCS box containing 1)
- CLDN14 (claudin 14)
- ADPRM (ADP-ribose/CDP-alcohol diphosphatase, manganese dependent)
- MUM1
- ARID3B (AT-rich interaction domain 3B)
- IL1B (interleukin 1 beta)
- USP21 (ubiquitin specific peptidase 21)
- NT5M (5',3'-nucleotidase, mitochondrial)
- ANKRD10 (ankyrin repeat domain 10)
- TMEM156 (transmembrane protein 156)
- TRDMT1 (tRNA aspartic acid methyltransferase 1)
- HERC2P3 (HERC2 pseudogene 3)
- IMPACT (impact RWD domain protein)
- ERF (ETS2 repressor factor)
- HOXA1 (homeobox A1)
- KLF2 (KLF transcription factor 2)
- BDH1 (3-hydroxybutyrate dehydrogenase 1)
- ADAMTS1 (ADAM metallopeptidase with thrombospondin type 1 motif 1)
- DENND5B (DENN domain containing 5B)
- INPPL1 (inositol polyphosphate phosphatase like 1)
- PIP4K2B (phosphatidylinositol-5-phosphate 4-kinase type 2 beta)
- FBXL15 (F-box and leucine rich repeat protein 15)
- CDIP1 (cell death inducing p53 target 1)
- TBX19 (T-box transcription factor 19)
- ZSCAN16 (zinc finger and SCAN domain containing 16)
- POMT2 (protein O-mannosyltransferase 2)
- MAP3K20 (mitogen-activated protein kinase kinase kinase 20)
- AGPAT3 (1-acylglycerol-3-phosphate O-acyltransferase 3)
- NUBP2 (NUBP iron-sulfur cluster assembly factor 2, cytosolic)
- INF2 (inverted formin 2)
- GTF2F2 (general transcription factor IIF subunit 2)
- ARL14 (ARF like GTPase 14)
- PLAU (plasminogen activator, urokinase)
- LIG4 (DNA ligase 4)
- SLC37A1 (solute carrier family 37 member 1)
- VASP (vasodilator stimulated phosphoprotein)
- BBS1 (Bardet-Biedl syndrome 1)
- C1orf56 (chromosome 1 open reading frame 56)
- PTK6 (protein tyrosine kinase 6)
- ZNF350 (zinc finger protein 350)
- PARP3 (poly(ADP-ribose) polymerase family member 3)
- CPA4 (carboxypeptidase A4)
- NFIC (nuclear factor I C)
- CSNK1G3 (casein kinase 1 gamma 3)
- ADGRA3 (adhesion G protein-coupled receptor A3)
- FBXL2 (F-box and leucine rich repeat protein 2)
- IL17RA (interleukin 17 receptor A)
- UBTD1 (ubiquitin domain containing 1)
- MFF (mitochondrial fission factor)
- EGF (epidermal growth factor)
- FZD3 (frizzled class receptor 3)
- SLC8B1 (solute carrier family 8 member B1)
- PRR15L (proline rich 15 like)
- ZNF654 (zinc finger protein 654)
- PEX26 (peroxisomal biogenesis factor 26)
- RTL8A (retrotransposon Gag like 8A)
- ZNF408 (zinc finger protein 408)
- STAG3L4 (STAG3 cohesin complex component like 4 (pseudogene))
- DENND2D (DENN domain containing 2D)
- VEGFB (vascular endothelial growth factor B)
- CD70 (CD70 molecule)
- ATP10D (ATPase phospholipid transporting 10D (putative))
- SEMA3A (semaphorin 3A)
- KDM5C (lysine demethylase 5C)
- BBS4 (Bardet-Biedl syndrome 4)
- SETD6 (SET domain containing 6, protein lysine methyltransferase)
- REV3L (REV3 like, DNA directed polymerase zeta catalytic subunit)
- FZD8 (frizzled class receptor 8)
- GBX2 (gastrulation brain homeobox 2)
- SCYL2 (SCY1 like pseudokinase 2)
- DNAL4 (dynein axonemal light chain 4)
- CNNM3 (cyclin and CBS domain divalent metal cation transport mediator 3)
- UNC119 (unc-119 lipid binding chaperone)
- ZNF180 (zinc finger protein 180)
- FAAP24 (FA core complex associated protein 24)
- TEDC2 (tubulin epsilon and delta complex 2)
- MBIP (MAP3K12 binding inhibitory protein 1)
- THAP10 (THAP domain containing 10)
